Cell-essential genes in LN-18
Homo sapiens, BioGRID ORCS

To identify gene hits at an FDR < 0.05, ORCS estimated FDRs for the CERES Avana dataset using customized gold-standard positive and negative sets of genes. The custom positive set included genes essential in at least 90% of cell lines in both the CERES Avana dataset (PMID:29083409) and the 10 lines included in Bertomeu et al. (PMID:29038160). The custom negative set included genes essential in zero cell lines from one of the two datasets and in <=10% of the other dataset.

Cells: LN-18 (Glioblastoma Cell Line)
Setup: Timecourse, 21 Days
Phenotype: cell proliferation
Library: Avana (CRISPRn, knockout, Cas9)
Format: Pool, negative selection
Genes scored: 17670
Analysis: CERES
Hit criterion: Score.2 (FDR) < 0.05
Study: Meyers RM (2017), PMID 29083409

Hits (1947):
POLR2L, BUB3, EEF2, FARSB, TBC1D3C, PCNA, SS18L2, RPL12, PSMB3, CDC123, SPC24, RPL23, SNRPD1, RAN, KPNB1, PSMA3, CCT3, FAU, DBR1, VPS25, TXNL4A, ESPL1, CCT4, SARS1, RNPC3,
PLK1, RRM2, PAFAH1B1, RACK1, MMS22L, DDX49, RPL37, LSM2, DHX37, POLR3A, DYNLRB1, RPS20, PSMA6, DPAGT1, COPB1, DDB1, POLR2I, NIP7, SNRNP200, VCP, WDR82, DNAJC17, GINS2, DONSON, SNAPC1,
LONP1, PSMB4, PSMA1, CHAF1B, RPL10A, POLR3K, SF3B4, YARS1, NCBP2, RPP21, CDC45, POLR2J, PSMB6, SNRPA1, MYC, TOP2A, RFC3, KIF11, PSMD14, PSMD7, SNRPF, PRPF8, RPS11, CDCA8, AARS1,
DAD1, ANKLE2, PRPF19, RPL9, CDC20, TAMM41, SF3B5, DHX8, MED11, SF3A1, MED30, CDK7, EIF2S1, NELFB, RACGAP1, AIRIM, TRMT112, WEE1, HNRNPK, PSMG4, SRSF3, SRSF2, RPL8, SNRPB, SBDS,
GUK1, TIMELESS, RPS29, PUF60, RPS9, SMU1, CDK1, CDC27, RNGTT, COPA, TUBB, SOD1, SYS1, NCAPG, GINS1, FBL, PELP1, POLR1C, RPL4, ETF1, HAUS1, WDR74, RPL24, POLE2, LUC7L3,
BRF2, RUVBL2, PRELID1, RPS15A, POP5, GEMIN5, ANAPC11, UTP15, MAD2L2, NARS1, PSMB5, UBL5, LYRM4, SPOUT1, PHF5A, WDR75, PPP1R2, SNRPE, AFG2B, RPS13, TCP1, BIRC5, PSMD4, WDR43, CDC16,
POLR2D, LRR1, PDRG1, ALG2, CENPW, UTP4, CDAN1, TARS1, RPS19, PMPCA, OSGEP, CPSF1, CHMP6, ZPR1, NEDD1, PPWD1, TUT1, SUPT5H, INTS11, MTBP, POLR2A, POLR3H, RUVBL1, LSM7, MASTL,
POLR2E, WDR18, XPO1, DUT, RPL11, ARL2, SDE2, MED8, POLR2B, GTPBP4, XRN2, PELO, SF3A2, SF1, RPL18, CTCF, RRM1, PRPF31, EXOSC8, XRCC6, ZMAT2, ECT2, ANAPC2, CHMP2A, KIF18A,
XAB2, CPSF4, PPP2R1A, COPS6, DTL, RPL3, ZNHIT2, SCAP, SNRNP25, COPG1, CDC7, DDX56, POLD3, NVL, GTF3A, RPS6, NOL10, BUD31, COPE, MTREX, NFS1, DTYMK, PSMA2, SAE1, PSMA5,
SENP6, PFDN2, RCC1, CNOT3, TBCB, CIAO1, SUPT6H, TUBGCP2, TAF6, RMP64, ATP6V1B2, CDC23, SNRPD2, RPAIN, NUDT21, DHPS, URB1, RFC2, TAF1C, ATP2A2, TOMM22, RPL35, TXN, ACTL6A, EIF1AD,
RBM22, WBP11, NOP2, PWP2, YJU2, ATP6V0C, PPA1, CDT1, NOP56, CIAO3, SRBD1, PMPCB, LETM1, BMS1, BUD23, INTS3, IMP4, YARS2, BUB1B, PAM16, WDR77, SNAPC5, KANSL3, RPL19, ATP1A1,
SRP14, AURKB, ALG11, NUP133, CHMP5, RPAP1, ARMC7, HEATR1, DDX41, DHX33, RABGGTA, THAP1, RPLP2, SAP30BP, SLC39A7, CDK9, PRPF38A, DDX55, MARS2, CLNS1A, TSR1, SRSF7, RPLP0, POLD1, CENATAC,
SHQ1, GPN2, POLR3B, DCTN5, ATP6V1F, RPS3, PPIL4, SF3B3, EPRS1, IARS2, RPL7A, EIF3B, RPL27, LSM8, SNAPC3, TBCA, SMC2, HARS1, DDX54, EIF4A1, RAD21, SPC25, NUP85, RPA1, MCM5,
BYSL, MRPL57, SNW1, DYNC1H1, SFPQ, RRP15, COPB2, EIF3A, RBM25, SAP18, RPL14, MDN1, SMC4, ATL2, POLE, NHLRC2, NUP93, HSPA9, DHDDS, PRPF38B, DDX47, PRMT1, CDC5L, LTO1, RSL24D1,
MIS18A, NACA, PCBP2, RPN1, PRC1, NMD3, RPL32, HAUS5, RPL18A, PMF1, CWC22, RPS8, SNAPC2, PKMYT1, PDCD2, RPA2, TONSL, UBE2M, H3C15, USP36, HDAC3, MCM7, PRPF6, CARS1, RPL37A,
USP5, TRAPPC4, SMG1, TIMM10, MCM4, SNU13, TRAPPC1, RPL7, RRP12, NEDD8, THOC7, SEC61A1, EIF3G, CHERP, RRS1, INTS7, PSMA7, RPL36, ARIH1, UTP20, POLR2C, INTS9, EMC7, ILF3, EXOSC4,
RPS16, PRIM1, ISCU, NUS1, ECD, TBC1D3H, MAK16, UBTF, VARS1, ROMO1, HINFP, NAA50, GPN3, FEN1, DHX15, COPS5, NUP205, KARS1, NCAPD2, MARS1, DNAJC9, MNAT1, SSRP1, NCBP1, IMP3,
NOP10, YKT6, MED6, ZMAT5, MCM2, PDCD11, WDR12, WDR5, POLR2G, NSF, CSNK2B, VPS28, PSMD3, CENPK, GTF2B, RPP40, CAPZB, DDX11, RAE1, PPP1R8, RPS28, METTL16, HNRNPH1, SRSF11, PSMC3,
FNTB, DNAAF10, FOXD4, EIF3E, RABGGTB, NOP58, SSU72, CLP1, RRN3, CDC6, SNRNP35, CUL1, DYNC1I2, ELOB, RPL13, CACTIN, NOP16, NIFK, POLR1A, HSPE1, CRNKL1, QARS1, RPL5, RBM8A, MRPL21,
TBL3, KIN, TICRR, TOMM40, RPL17, U2AF1, CHAF1A, CCT2, EIF2B3, RPS25, GRB2, PSMA4, SYMPK, PFDN1, U2AF2, DCTN6, SBNO1, CIAPIN1, MSTO1, CFAP298, HNRNPC, RPS17, NOC3L, TRAPPC3, EMC3,
HYOU1, CKAP5, PABPC1, MTOR, CPSF2, RPL31, PSMD13, GGPS1, TARS2, UFD1, SCFD1, NOP9, ACTR2, PSMC5, UPF2, TBCC, CCNH, PCBP1, POP7, ERH, EIF3I, TNPO3, RFT1, RPL27A, PRPF4,
PTPMT1, NUP43, EBNA1BP2, SNRPG, MED22, EIF3CL, PSMB2, NUF2, SEC13, PSMC6, BOP1, CCNA2, RGPD6, INTS5, TMED7, POLR2K, DPH3, UBE2N, THOC3, SUPV3L1, TRAPPC8, MTPAP, TRIAP1, GARS1, WDHD1,
GINS3, GRWD1, NELFA, CHEK1, GTF2A2, ELL, HAUS6, RAD51D, PPP2CA, CTNNBL1, MIS18BP1, NSMCE3, CRCP, WARS1, RBM17, PAK1IP1, RPS27A, ATP6V1A, NBAS, EIF5, EIF4A3, KIF18B, TTC27, EXOSC5, EFTUD2,
RBBP8, ANAPC4, PPP1R12A, PYROXD1, NOL9, ALYREF, TRRAP, NOL6, TRNT1, C19orf53, PGD, CHMP4B, PHB1, CIAO2B, BRD4, CHD4, PRPF3, DDX10, CDC42, RPL15, NDOR1, ZBTB11, RPL23A, ILF2, MRPL4,
KIF23, SNRNP70, CDCA5, MCM6, RPS12, PTPA, RPA3, RPAP2, EXOSC6, TUBGCP5, SMG6, SLC7A6OS, PCF11, GNB1L, TPR, FMC1-LUC7L2, TTI2, PCID2, HSPA5, ZNF830, GAPDH, NDC80, RBBP5, DOHH, RSL1D1,
ELP5, HNRNPM, SMN2, TAF5, RANGAP1, GPN1, EIF3D, CCND1, XRCC3, NLE1, DDX27, SEM1, MRPS23, FCF1, ESF1, MRPL38, MVK, EXOSC2, UFM1, PSMG1, RPS14, DDX24, EEF1A1, SURF6, OIP5,
HSD17B12, CHORDC1, RPS3A, PFDN6, ATP6V0B, POLR1H, HNRNPU, RTCB, RPS18, CCDC86, DNAJA3, RRP1, PSMG3, CMTR1, SNRNP27, TUBGCP3, LSM3, ORC6, KRI1, WDR55, MFAP1, PSMD11, GNL2, INTS1, THOC5,
GSPT1, PFN1, COPZ1, ELP1, POLR2F, NPLOC4, LSG1, SRP54, NRDE2, ALG14, DDX42, CMPK1, DARS1, RBM14, POLR1B, CRLS1, PABPN1, CDIPT, DDX23, MED17, RBBP4, GTF2E1, TIMM13, MRPS21, CNOT1,
MRPL15, POLR1E, AQP7, RPS15, IPO9, GGTLC2, RPP30, MED26, IK, VHL, ATP6V1G1, CNIH4, ACTR8, FDXR, DDOST, EIF2B2, PPIE, TSG101, AQR, NOC4L, ICE1, MAT2A, VPS13D, GTF2A1, TINF2,
PPAN, RPL26, CLTC, SPCS2, SF3B2, RBM39, ANAPC1, IARS1, SNRPC, ELP3, RPLP1, ISY1, ELP6, MRPL18, FXN, TAF8, RPS24, MRPS11, SYF2, H2BC11, SLU7, ERCC2, SACM1L, RNMT, SRSF1,
EXOSC3, NAA15, METTL3, SF3A3, BORA, AHCTF1, CDK2, RBM28, NHP2, SF3B1, POLR3F, PHB2, GAR1, UBE2I, NOL12, MRTO4, ALG1, GFER, SKP2, TRAPPC5, CUL2, AAMP, EIF3H, CENPN, CHMP7,
RPL38, DMAP1, MOCS3, GTF2H4, VMP1, MED1, USPL1, SPCS3, PPP4C, KCMF1, SART1, TAF10, TLN1, RIC1, BANF1, UBA2, RFC5, BANP, NRBP1, PES1, COPS4, SART3, HSPD1, ANAPC5, PPP1R7,
GET3, GEMIN6, CSE1L, SMARCB1, EXOSC10, PKM, INCENP, RPN2, PSMD1, SEH1L, ELAC2, ARCN1, NUP107, THOC1, CPSF3, RAD9A, GRPEL1, TSEN54, TIMM44, NAPA, SRSF10, PSMD6, UTP3, RPP14, RIOK1,
SMG5, PPP1R11, MMS19, SRFBP1, CENPA, MED4, SMC3, NSA2, PI4KA, FBXO5, TANGO6, IPO7, GINS4, POLR1F, POLR3D, TAF7, SRP72, TTI1, ZNG1B, CPSF6, INTS6, TPX2, TGS1, FAM86B1, PRMT5,
EIF6, AK6, BRIX1, LSM4, SUGP1, COG3, URM1, RBM42, KTI12, NUTF2, ACTR10, GPS1, TRAIP, SNRPD3, EIF5A, COPS3, NUP62, USP7, PSMC2, CDC37, SRP19, PDAP1, LCMT1, MRPL33, HARS2,
AFG2A, ANKRD20A2P, DNLZ, POLA2, COPS8, AFG3L2, RNF20, RBM19, TEX10, PNPT1, SCD, MED9, TUBG1, EXOSC7, TTC1, WDR24, ESS2, HMGCS1, GTF2F2, CCT5, TOPBP1, KRR1, PAXBP1, RPF1, ZCRB1,
MRPL10, PDCD6IP, RPS2, UBR4, TPT1, MRPL39, RRP7A, GTF3C6, CCAR1, SNAPC4, UBE2L3, NDUFAB1, SASS6, HJURP, UPF1, PGS1, NSL1, CHCHD4, VPS41, EEF1G, POLR2H, DDX20, PLA2G10, POLR3C, KAT8,
PPP1R10, AURKA, EMC4, PSMB7, NUBP1, TRAPPC11, YJU2B, ZNF574, NUDC, COX17, PRKRA, MRPL43, RBM48, CDC40, CENPE, URI1, U2SURP, NOP14, TMEM258, PSMD2, SLC25A3, NCAPD3, SUPT16H, HIRA, SNUPN,
RARS2, RPL6, YEATS4, MLST8, SETD1A, RPS7, WDR3, AHCY, SRCAP, RAB6A, CENPT, EMC1, NUP88, EP400, RNPS1, PTK2, MRPL34, MRPL49, ZC3H8, MVD, VIRMA, NAA25, ST20-MTHFS, POLR3E, YRDC,
SKA3, OR4F4, TARDBP, SREBF1, EIF2B5, CSTF1, EIF3M, TBCD, VPS51, RCL1, SGO1, TIMM23, TOMM20, DNM1L, RPSA, TMA16, TERF2, MRPS9, RPP25L, CINP, CTDP1, UTP18, DDX59, NCAPH, KCTD10,
FAM25G, MEPCE, HNRNPL, TUBGCP4, RAD51, PRPF18, SKIC8, SMNDC1, MBTPS1, NUBP2, FERMT2, ARFRP1, BRF1, PWP1, MRPL53, POLD2, ZW10, ACTR6, NSMCE1, LAMTOR2, HSCB, NXF1, FBXO42, GLE1, NFYB,
METAP2, FNBP4, NCAPG2, IPO13, WDR7, EWSR1, SNF8, DDX51, INTS4, CDK11A, TOP3A, CDC73, NOM1, RPTOR, IFITM3, NUP214, MRPS6, SRRM1, MRPS34, ZNF207, MED21, NAPG, GTF3C5, PTCD3, ITGAV,
DOLK, NOL7, CDK4, LARS1, YY1, MCM3, DNAJC11, FIS1, ATR, PNKP, FAM32A, GEMIN4, PDCD5, PRPF40A, ANAPC13, HAUS8, BUB1, DHX36, GET1, EIF3F, ABCF1, NRF1, NUDT4, H2BC13, NMT1,
EFR3A, PSMB1, AARS2, YAE1, PSMG2, MCMBP, CCDC59, RNF168, CEBPZ, RPE, RPS5, MRPL23, NPAT, TSEN34, MCM3AP, DCTN2, MRPL41, PSD4, TELO2, PSMC1, NAT10, CDCA3, PTPN23, SNIP1, TOE1,
EXOSC1, MRPS5, PRORP, TMED2, ATP5F1D, PCYT1A, RINT1, RTRAF, NOB1, NCAPH2, CRKL, NPIPA1, EARS2, FARSA, GTF2E2, LSM6, MPHOSPH10, REV3L, GFM1, TIMM29, INTS8, RTF1, VMA22, SRP9, PLK4,
MED28, RANBP2, XRN1, MRPL12, NOTCH2NLA, POTEG, SPATA31A6, DIMT1, PRRC2A, MRPS22, EIF4E, INS, SFSWAP, XPO5, ARF6, ZNF492, RUMY2, VRK1, TBCE, WDR1, LENG8, TSFM, CCDC6, USP10, TPI1,
LSM11, DSN1, NFYC, PHAX, WNK1, GBF1, OTOP1, DDX18, LAMTOR4, BCLAF1, DDX21, RPS23, ISG20L2, MRPL27, TSC22D2, FASN, C3orf38, RAD51C, CHCHD1, BARD1, GAK, SDHAF1, BCAR1, UBA3, STX5,
SERBP1, CSTF3, CWF19L2, NCKAP1, NOL8, BDP1, KANSL2, RBMXL1, KAT5, FIP1L1, EPC2, SON, PSMD12, YEATS2, MYBBP1A, ZC3H18, NUP155, GEMIN7, RPP38, GCN1, H3C13, NUP153, COASY, ATP5MF, MED7,
USE1, TFIP11, NUP98, MRPS24, TSPYL5, CEP152, TUBA1C, ACTB, ACTR1A, ARGLU1, ELOA3BP, UTP23, CCT6A, CCNK, RPL7L1, NAA20, ALDOA, BRCA2, CTU2, LINC03124, MRPL14, WDR46, TRA2B, FNTA, SEC61B,
NAE1, THAP12, HMGCR, ABCE1, LTV1, NFE2L2, MRPS18B, NDUFA11, COX7C, SEC16A, GOSR2, PIK3C3, TIPIN, SPDL1, MRPL55, EEF2KMT, KRTAP4-2, EIF2B4, INTS13, SNRPB2, DDX39B, TTF2, CTR9, KLC2, EAF1,
NDC1, PPARGC1B, LCE1C, RPL34, MRPS12, DIAPH3, SRSF6, DBF4, BRAT1, UBE2C, ZNF559, UBR5, NOLC1, MRGBP, INTS10, PYM1, UQCRFS1, PAF1, DENR, MAGOH, HAUS4, GOLGA6A, IRX3, TCOF1, PPIL2,
VPS72, CTPS1, COPS2, SDHD, TADA3, GMNN, UBA5, SEC61G, MIOS, LIMS1, TP53RK, CCDC174, NUP54, AKIRIN2, ATRIP, CCT8, NUP160, THOC6, VPS33A, KRABD5, CENPH, BCAS2, OR11H1, ZNG1E, ZFC3H1,
KRTAP5-7, CCNB1, STX18, EFL1, METTL1, DNM2, METTL14, HEMK2, TFB2M, ATF4, MED18, CNOT9, GTF2H3, RPS27, SGF29, TACC3, TTC4, HYPK, RPL28, DR1, BUD13, POP4, TXNL4B, ATP5F1B, SUGT1,
C1QTNF4, CEP131, PSMC4, UFL1, SRP68, RGP1, PRELID3B, MRPL50, ANAPC15, BRCA1, GTF2H2C, MRPL2, PPP6C, MST1, AATF, TFAM, JAZF1, INTS2, RBBP6, ATP5ME, PTBP1, MRPL36, THAP11, URB2, MED19,
ADAR, POP1, ATP5F1E, RIOK2, ATP6V1E1, TUBGCP6, GTF2H1, STRAP, FARS2, NPB, WAC, 729574, ARF4, CHMP3, FOXF1, CYS1, ZNG1C, ORC1, NBPF3, GADD45GIP1, PFDN5, RBAK-RBAKDN, CLSPN, PALB2, CRIPTO,
YBX1, CNN2, TTK, DIS3, USP37, UQCRH, NUMA1, GALP, MRPS35, RMI1, MRPS14, H2AC20, SUMO2, MTRNR2L8, SRRT, RASD2, GSTT2B, QRSL1, GPATCH1, SNRNP40, RPS19BP1, COQ4, RPL41, PMVK, GJA3,
NAF1, FLII, FDPS, EIF4G1, MRPL28, APC, GOLGA8K, TAF1B, COG2, RTF2, POLG2, CUL3, MKRN1, RAD17, NDUFB4, HLA-C, AGAP6, TSEN2, MRPS2, USF2, TM7SF2, PDCD6, C9orf78, SRPRB, MZT1,
OSTC, C19orf25, MIS12, SEC63, DNAJC8, RARS1, INTS12, ISCA2, UNC50, STIL, TRAF2, CEP192, ZFP69B, MRPL44, HOXC10, HAMP, STUB1, ATP6V1H, MRPL16, RNF4, RRAGA, UBA52, SKP1, KNL1, XRCC2,
SARS2, MCM10, RPRD1B, ORC4, POU5F1B, BRK1, CEP43, MRPL17, ZNHIT3, HSPA14, MED10, RNF40, CHCHD2, PPRC1, PGPEP1, UTP11, TAF3, WDR25, PGM5, ZNF407, SPRTN, MINDY2, HSPE1-MOB4, ZNF236, MRPL20,
PRODH2, WDR83, EXOC4, ADAT2, AGAP5, MYO1H, GMPPB, COX15, PC, CCT7, DCTN3, CYP2A13, ZBTB35, RSRC2, TUBB8, UROD, PPIA, MAU2, ATP6V1D, DHX16, TAF2, NELFE, CHTF8, ELP2, ANLN,
PFDN4, ASF1A, OPA1, HSF1, NUCLEOLIN, TOP1, PREB, PTCD1, MTG2, KMT2B, INPP5K, RPL30, SF3B6, ZBTB17, COX5A, IFITM2, GMPS, LARS2, AASDHPPT, AAAS, CYCS, E2F6, GOLGA6L1, PPP1CB, METTL17,
POLRMT, BCL2L1, FZR1, MRPS16, RHOQ, EIF2B1, MGAT1, EIF4B, SMC5, NAA35, DRG1, TBP, ASF1B, OR5K2, NOC2L, GTF3C1, COG1, RPS21, GTF3C4, WDR73, MRPL13, TIMM9, LTBP3, GTF3C3, COG4,
TWNK, WDR70, ERAL1, MRPL54, TENT4B, NOP53, RPL17-C18orf32, HMGN2, ITGB7, MAD2L1, JMJD6, PGAM1, TAF4, TSLIG3B, ITGB5, ACTR1B, SNRNP48, LSM12, SRPRA, XRCC5, MRPL9, RPF2, DDX19A, PPA2, NOL11,
COX5B, RCC1L, INTS15, DPPA5, DDX1, FAM219A, EMC2, SMARCA4, PTPN11, LRPPRC, ZNF469, ZNF511, PHF12, TUBA1B, CDC26, PPP2R3C, CHMP1A, SIN3A, RANBP3, PNO1, NFKBIE, ICE2, SSB, ZNF676, LAMTOR3,
ZNF284, HAUS3, TIPRL, PRDM10, TICAM2, ATP5F1C, RBM4, ACACA, CYC1, HMGA1, NDUFA2, SINHCAF, GTF3C2, SRF, DICER1, ALG1L1P, CYB5R4, FRG2, EEF1B2, NUCB1, LMNB1, RPL29, ARGFX, MYH9, GTF2F1,
MRE11, PPIH, MSL1, PRKRIP1, RICTOR, NOPCHAP1, PPP1CA, MCRS1, KRT8, MAP1LC3B, ADAT3, IFT70A, EIF4G2, DHX9, MRPL35, MRPS10, MIPEP, RBX1, DCTN4, UTP25, TMEM127, POC1A, MTFP1, SAP130, CFLAR,
JUN, DPH6, PPM1E, SMG7, DPY19L2, TRMT5, WDR4, H2BC6, FOSL1, ZNF687, MED29, MOK, ABHD11, RTTN, WDR48, PABIR1, CFDP1, MRPS28, TIMCC, LRRC37A3, CDK6, PNN, MRPS26, KDM2A, SEC62,
INO80, SUPT4H1, MRPS7, PARN, ZFR, CHCHD3, RPAP3, TADA2A, SLC39A10, KANSL1, THG1L, HECTD1, CFD, XPOT, HOXD13, TMX2, ABT1, PSMD8, MRPS31, EIF3L, PDCD7, MRPS18C, DUSP8, UQCRC2, MRPS18A,
SAMD4B, NDUFS5, C16orf95, ACIN1, ZNF254, SSBP3, TERF1, BRMS1, TBX3, EXOC3, ATG2A, MRPL37, VARS2, RFC4, TAF1A, MRPL32, OSBP, PPME1, NBPF11, MRPS27, SDHC, SCN1B, AURKAIP1, FCGR1BP, VPS18,
RPL26L1, TMPO, OLFML3, HOMER3, ATXN7L3, CARM1, CFL1, SPDYE2, POGZ, H2BC14, GLRX5, TOR2A, TRMT10C, PRR5-ARHGAP8, TFPT, H3-3A, ZNF622, ZNF763, MFN2, USP8, CPOX, NBPF15, EIF2S2, GGT1, FSAF1,
ORC3, NSMCE4A, PPAN-P2RY11, ORC5, FOXD4L6, PPP1R15B, GAB1, ZNF217, PALM2AKAP2, WBP1L, H2AZ1, PPIL1, SDC1, GNL3, STON1-GTF2A1L, RITA1, TIMM22, ANKRD36, MYBL2, GLRX3, YTHDC1, PDPK1, METAP1, FTSJ3, H2BC4,
H2AC12, KATNB1, ADSL, FAM133B, DPH2, ZWINT, TMEM167A, TWF1, H2BC21, ERCC3, HMGB1, SEPHS2, CTDNEP1, LPAR2, DDX46, GEMIN2, DDX6, KRTAP5-9, MAL, ANKS6, POLR1G, ELAVL1, OR1E2, OR4F21, SELENOW,
NELFCD, NFKBIB, IMPDH2, HAPSTR1, NUP35, TEN1, MRPL45, TMEM185B, SYT5, CFAP20, RASL10A, NOS1AP, PRAMEF6, EMC6, SLC25A18, SDF2L1, SRRM2, RTEL1, SAMM50, ALX1, TAF1D, ZNF253, SEPTIN2, RNF8, ZNF468,
EPN3, STAT5A, UBE2D3, EGLN2, LRRC37B, NPIPB5, TRIR, PPP6R3, SEMA6B, CYB5B, NKAPD1, TMT1B, GATC, ZNF816-ZNF321P, ZNF335, BNIP1, NR2C2AP, H2AX, EML2-AS1, NDUFA6, MRPL22, PPIAL4D, SMC6, OXA1L, NPIPA5,
INTS14, CAPNS1, TMED8, YPEL1, SETD2, SLC35B1, ARMC5, TUBA1A, ENO1, KHSRP, NDUFB6, ARMC6, MRPL24, AKT2, TRMT6, DHODH, PGLYRP1, WSCD2, SGPP1, E4F1, ADPRS, LIN54, MYADM, GIGYF1, FOXL2,
NDUFA8, VPS54, VMA12, PIGO, OR4K1, STRN, TEPSIN, VPS37C, H2AC8, HAPLN4, KCNC4, ACTG1, CEP85, KIF14, ZDHHC24, ARID1A, SIRT2, FOXC2, RNASEH2C, CAPS, SUCO, CPAMD8, XRCC1, MANF, UBAP1,
DCLRE1B, MZT2A, RPL13A, CERCAM, RNF31, SCNM1, PARS2, MRPL46, ATP5MG, CAST, FOXK1, MSRB1, UBC, ARPC3, RRP9, SLC25A10, CSNK2A3, PPP4R2, GRAMD1A, IGF2, DIDO1, TNNT2, CEP68, ZCCHC9, ZNF658,
GNG13, KIFC2, CSNK1A1, NPIPB6, DNM1, COQ2, OR7A10, HS6ST1, CRK, SOD2, CTU1, VEZT, MRPL40, ILK, CCNL1, MAPKAP1, TRIM49C, MRPL51, ALG12, VPS4A, CEACAM6, CHTOP
